Set: HDACi-4b Treated PBMCs From Friedreich Ataxia Carriers Vs Controls GSE30933
Species: Mus musculus
Database: Enrichr library HDSigDB Mouse 2021
Study: GSE30933
Set type: gene signatures collected for Huntington's disease research
Resource: https://www.hdinhd.org/

Genes (870):
Abcb10, Abce1, Abhd16a, Abhd4, Abi1, Abtb1, Acadvl, Acap3, Acat2, Accs, Acot7, Actr1a, Actr6, Ada, Adam15, Adcy3, Adcy4, Adhfe1, Adi1, Ado, Adora2a, Adprm, Agap3, Agtpbp1, Ahrr,
Akap8l, Alg13, Alg3, Alox5, Als2cl, Amt, Ank3, Ankhd1, Ano10, Anxa11, Aoc1l1, Apba3, Apbb3, Aplp2, Apobr, Apold1, Arfgap2, Arhgap12, Arhgap27, Arhgap30, Arhgap33, Arhgap4, Arhgef2, Arl6ip1, Armcx2,
Armcx3, Armcx4, Arpc4, Asah1, Asb1, Ascc2, Ascc3, Aspm, Aspscr1, Asxl2, Atg16l2, Atp2c1, Atp6ap2, Atp6v0a1, Atp6v0c, Atp6v1g1, Auh, Avpi1, B4galt7, Bag6, Baiap2l2, Banp, Baz1a, Bccip, Bin2,
Birc6, Bloc1s5, Bmi1, Bmyc, Bnip2, Brat1, Brd4, Brd9, Bscl2, Btn2a2, Bub1, Bub1b, Bzw2, C1qbp, C1ql2, C1qtnf6, Cabin1, Caly, Camk1d, Camkk2, Cand1, Capg, Capn11, Capn3, Capza1,
Casd1, Cat, Cav3, Cbr3, Ccdc106, Ccdc120, Ccdc59, Ccdc71, Ccnb2, Ccnd2, Ccs, Cct8, Cd164, Cd33, Cd44, Cd47, Cd69, Cdc123, Cdca2, Cdca5, Cdh23, Cdk1, Cdk10, Cdk11b, Cdk12,
Cdk2ap1rt, Cdk5rap3, Cdk6, Cdkn3, Ceacam2, Cenpa, Cenpe, Cenpf, Cep135, Cep152, Cep250, Cep350, Cep55, Ces4a, Cfap410, Cfap47, Cfp, Cggbp1, Chd1, Chd7, Chek1, Cinp, Ckap2l, Cldn15, Cldn7,
Clic6, Cmc2, Cmip, Cnn2, Cnn3, Cnnm3, Cobll1, Cog1, Col18a1, Col6a1, Col6a2, Col9a2, Commd10, Commd2, Commd8, Comt, Copg1, Coq10b, Coro6, Cox15, Cox19, Coxfa4, Cpq, Cpsf1, Cpsf2,
Cpsf6, Cpt1b, Crat, Creld1, Csad, Csnk1g3, Cstf3, Ctsd, Ctsf, Cul5, Cxcr4, Cyp1a1, Cyp1a2, Cyth4, Daglb, Dck, Dctpp1, Dcun1d1, Dcun1d5, Dcxr, Ddias, Ddx41, Ddx47, Decr2, Def8,
Dek, Dennd1c, Denr, Dgat1, Dgcr6, Dhdh, Dhrs11, Dido1, Dlat, Dlgap5, Dmac1, Dnajb2, Dnajc14, Dnajc4, Dnm1, Dock10, Dpep2, Dpep3, Dpm1, Dpm3, Dpp7, Dscc1, Dtl, Dtnbp1, Dtx1,
Dusp12, Dusp4, Dusp8, Dynlrb1, Dyrk1a, E2f1, E2f2, E4f1, Eaf2, Ebna1bp2, Eef1d, Eef1e1, Efemp2, Efhb, Ehmt1, Eif2ak1, Eif3g, Eif4a2, Eif4ebp2, Eif4g2, Eif5a, Elane, Elf4, Emd, Eml3,
Emp1, Eno3, Enoph1, Entpd6, Erh, Esrp1, Exo1, Exosc3, Exosc6, Extl2, Ezr, Fads3, Fahd2a, Fam13b, Fam193b, Fam3a, Farsb, Fbxo44, Fbxo7, Fbxw4, Fbxw7, Ficd, Fig4, Flad1, Flcn,
Flnb, Flywch1, Fndc11, Frs3, Fxyd2, G3bp1, Gabbr1, Gak, Galk1, Galk2, Galm, Gatad2b, Gemin2, Ggnbp2, Gimap6, Gins2, Gipc1, Glo1, Gna13, Gnas, Gne, Gnl1, Golga7, Gorab, Gpn1,
Gpx1, Gpx7, Gramd1c, Grpel2, Gsdmd, Gspt1, Gstm2, Gtf2f1, Gtpbp2, Gtpbp4, Gucd1, Gypc, H2aj, Hacd4, Hagh, Haus2, Hcfc1, Heatr5b, Hgh1, Hgs, Hmgcl, Hmmr, Hnrnpr, Hoxb4, Hps3,
Hpse, Hsd17b14, Hsp90aa1, Hspa14, Hspa9, Hsph1, Hyal3, Ica1l, Id2, Ifrd1, Ift25, Ift38, Igflr1, Igsf9b, Il1f10, Il2ra, Ildr1, Impa1, Insl3, Ints6, Ipcef1, Irf2bp2, Itch, Itga5, Itgal,
Itgb1bp1, Itk, Itpr1, Izumo4, Jaml, Jazf1, Jchain, Josd1, Kat2a, Kbtbd11, Kctd17, Kctd20, Khdrbs1, Kif11, Kif14, Kif15, Kif1a, Kif1c, Kif20a, Kif2a, Kif2c, Klf2, Klhl22, Kmt5c, Krt72,
Krt73, Kyat3, Lactb2, Lamtor4, Laptm4b, Lat, Lclat1, Lcn12, Lcor, Ldha, Ldlr, Ldoc1, Lef1, Lemd3, Lmbrd1, Lmna, Loxl3, Lpar6, Lpp, Lrch4, Lrsam1, Lsm5, Ltbp2, Ltbp4, Ltk,
Ltv1, Lysmd2, Lztr1, Mad2l1, Mamdc4, Man1b1, Map3k6, Map3k9, Map4, Map4k1, Map4k5, Mapk1, Mapk13, Marchf7, Mat2b, Mbd6, Mcfd2, Mcm4, Mcrip1, Med12, Med16, Melk, Metrnl, Mettl5, Mff,
Mfhas1, Mgat1, Mgst3, Mical1, Mis18bp1, Mkln1, Mllt6, Mlph, Mob1b, Mob3a, Mrpl1, Mrpl11, Mrpl13, Mrpl3, Mrpl32, Mrpl43, Mrps10, Mrps17, Mrps28, Mrs2, Mrto4, Msh6, Msl3, Msn, Mst1,
Mthfd2, Mtrr, Mutyh, Mvb12a, Mxd4, Myb, Mybl2, Mycbp2, Mycn, Myh10, Nabp2, Naca, Nadsyn1, Nae1, Nap1l1, Napb, Napsa, Ncapd3, Ncapg, Ncbp2, Nck2, Ncoa4, Ncor2, Ndfip2, Ndufb5,
Neil1, Nek1, Net1, Nfix, Nfkbia, Nfkbid, Nfkbiz, Nfya, Nin, Nip7, Nipsnap2, Nkrf, Nlgn2, Nme3, Nol12, Nol7, Nop58, Noxa1, Npepl1, Nrbp2, Nsmce1, Nsmf, Nsun5, Ntn5, Nudt14,
Nudt16l1, Nufip2, Nup155, Nup205, Nusap1, Ocel1, Ociad2, Oprd1, Osbpl7, Osgin1, Otud4, Oxr1, P2rx1, P3h1, P3h3, P4ha2, Paics, Paip2, Pan3, Papola, Papolb, Paqr4, Pask, Patj, Pced1a,
Pcf11, Pcmt1, Pcnp, Pcyt2, Pdcd10, Pdhx, Pdik1l, Pgm2l1, Phf12, Phf19, Phf21a, Phip, Phykpl, Pi4k2b, Pi4kb, Pidd1, Pigg, Pigq, Pilrb2, Pim1, Pin1rt1, Pkd2, Pla2g15, Plcb2, Plcd1,
Plec, Plekhf1, Plekhg4, Plxdc1, Plxna3, Pmpcb, Pnma3, Pnpla7, Pole3, Polq, Polr1b, Polr2b, Polr2c, Pomt1, Pop5, Pphln1, Ppm1k, Ppp1cc, Ppp4r3b, Prdm8, Prg4, Prkra, Prrt2, Prss16, Psip1,
Psma2, Psma3, Psma4, Psmd11, Psmd6, Psme1, Pstpip1, Ptcd1, Ptger4, Ptma, Pum3, Pus7, Pycr1, Pyroxd2, Rab10, Rab2a, Rab38, Rab3gap1, Rab4b, Rab5c, Rapgef1, Rapgef6, Rasal1, Rassf7, Rbm15,
Rbm43, Rbm45, Rbmx, Rbmxl1, Rcc1, Rcl1, Rcn3, Rdh10, Rdm1, Recql, Reep6, Renbp, Rgl2, Rgs11, Rhbdd2, Rictor, Rims4, Riox1, Ripk3, Rmi2, Rnase4, Rnaseh1, Rnf123, Rnf141, Rnf166,
Rnf216, Rnpep, Robo3, Rpa3, Rpl27a, Rpl34, Rpl8, Rplp1rt, Rpp21, Rpp25l, Rpp40, Rps19bp1, Rps6ka3, Rps6kb1, Rpusd4, Rras, Rrm1, Rrp15, Rsbn1, Rsrp1, Rtca, Rusf1, Samd3, Scamp2, Scamp3,
Scoc, Sdad1, Sde2, Sdr16c5, Sdr39u1, Selenom, Selenoo, Sema4f, Septin2, Septin7, Serbp1, Serpine2, Setd3, Setdb2, Sf3a2, Sfpq, Sft2d3, Sgpp1, Sh2b3, Sharpin, Shfl, Sigirr, Sipa1, Sirpa, Ska1,
Slain1, Slc16a11, Slc1a5, Slc25a19, Slc25a34, Slc25a36, Slc25a46, Slc26a11, Slc26a6, Slc29a2, Slc33a2, Slc35b3, Slc35c1, Slc38a11, Slc3a2, Slc43a2, Slc5a11, Slc5a8, Slc67a1, Slc8b1, Slk, Smarcd3, Smg1, Snhg11, Snrk,
Snrpc, Snx20, Snx8, Sorbs1, Sp3, Sp4, Sparc, Spast, Spata13, Spata20, Spc25, Spsb3, Srebf2, Srpk1, Srsf2, Ssh3, Ssrp1, Stag2, Stat1, Stil, Stip1, Stk17b, Stk26, Stmn3, Strada,
Strap, Stx1a, Sub1, Sult1a1, Suz12, Syncrip, Syne4, Taf10, Taf15, Taf5l, Tagln, Taok1, Tapbp, Tbc1d2b, Tcf25, Tcirg1, Tdrd1, Telo2, Tent4a, Terf2ip, Tesl2, Tfpt, Tfrc, Thap12, Them6,
Thra, Timeless, Timm17b, Tk1, Tkfc, Tm2d1, Tmc8, Tmem106c, Tmem115, Tmem120a, Tmem143, Tmem175, Tmem183a, Tmem200a, Tmem205, Tmem219, Tmem234, Tmem237, Tmem80, Tmem9, Tmem94, Tmx2, Tnfrsf10b, Tnfrsf14, Tnfrsf1b,
Tnfrsf9, Tnfsf10, Tnk2, Tnnc1, Tnpo1, Tomm20, Top2a, Top3b, Topbp1, Tpd52l2, Tpm2, Tpr, Tpra1, Tpx2, Trabd, Traf1, Trim3, Trim37, Trim38, Trim44, Trim65, Triobp, Trip13, Trip6, Trnt1,
Trpm4, Trrap, Tspan32, Tspan5, Ttc19, Ttk, Tubb2a, Tubb2b, Tubb3, Tubg2, Tut1, Twnk, Txnrd2, Tyk2, Tyms, Tysnd1, Uba7, Ubac2, Ubap2, Ube2c, Ube2d3, Ube2g1, Ube2j1, Ube2k, Ube2n,
Ube2t, Ubr7, Ubxn6, Uchl5, Uggt1, Uhrf1, Uqcrh, Uri1, Uros, Usf1, Usp1, Vamp7, Vangl2, Vbp1, Vcam1, Vcf1, Vcp, Vdac2, Vezf1, Vkorc1, Vps28, Vps52, Wdfy1, Wdr6, Wdr86,
Wnt10a, Wnt10b, Xpo1, Ypel3, Ythdc1, Ywhaq, Zbtb25, Zbtb48, Zdhhc20, Zfand2b, Zfhx2, Zgpat, Zmym2, Zmym4, Zmynd10, Znhit3, Zp3, Zwint, Zyg11b, Zyx
